sp3_17923686_e12dot5_heart_lof_mouse_gpl1261_gds3058
Mus musculus (genes given as human orthologs), Harmonizome dataset GEO Signatures of Differentially Expressed Genes for Transcription Factor Perturbations

Study: GDS3058
Link: http://www.ncbi.nlm.nih.gov/geo/query/acc.cgi?acc=GDS3058
Set type: transcription factor perturbation
Association: gene-transcription factor associations by differential expression of gene following perturbation of transcription factor
Measurement: gene expression by microarray

Increased expression (146):
RBM45, CIMIP4, ITGA4, CD47, SLC9A9, DMC1, SHE, PCP2, SYNC, NEIL1, ABCC12, OGFOD2, PARG, DBP, CWH43, C20orf141, RNF2, TCFL5, TMEM218, COL5A2, POFUT2, ZC3H12C, HSPB3, MAP2K7, B4GALNT4,
KANK3, AP5B1, FKBP11, TRAF6, R3HCC1L, SELP, HDAC4, MAGEB3, ZMIZ1, SYCE2, CLDN2, NID2, ADGRL3, PNLIPRP2, GID4, PEG3, SERPINB5, GABRA4, COMMD3, RUNX1T1, IFT81, VSTM2L, BUB3, NEK1, HEXA,
MYADML2, TMIGD1, ARSK, ACTRT1, PAQR8, FGFRL1, RFX4, BMI1, SKOR1, CCL25, SLAMF1, EPC2, TIGD5, ZNF442, TFAP2B, CLIP1, ZSWIM6, BMPR2, KIAA0825, EID3, CBL, SLC13A1, PVT1, DVL2, ENDOU,
MAST4, AMER2, ACAD10, IGF2BP1, CPD, HLA-DQB1, APLN, SRR, ZNF628, SPRED1, B4GALNT1, RHOH, RAPGEF3, MID2, SATB1, CYS1, PLXNA3, SLC1A4, SERPINB2, HNRNPA3, SEMA5B, RIPOR2, XPOT, SFI1, GNPDA2,
HS3ST5, SSR4, SLC39A6, RPTOR, PHIP, ITPR1, ZBTB26, NR4A2, R3HDM4, ZBTB20, ST8SIA2, SLC25A36, ARMCX5, DYNC1I2, PLCB4, MIOS, DCAF5, LZTFL1, PHLPP1, DTNA, GNAQ, APOOL, SEBOX, EID2, DDO,
PIP4K2B, SEPTIN11, NCAM1, NUDT17, DDX60, CAAP1, UQCRQ, LIMS2, SIPA1L3, SOCS7, HOXD8, SH3BGRL2, MAEA, FGF12, PLPPR5, DBNDD2, CXCR6, GABRG2, UBAC2, PRKAR1A, ZNF605

Decreased expression (431):
ZDHHC2, GTF3C1, PARP16, IQGAP1, C10orf120, KRT222, STUB1, EHHADH, PAQR7, NT5C3B, CACNG5, CTSZ, UPB1, TPD52, EBPL, ATP6V1F, C2CD5, NINJ1, NLN, PSMD5, PPP2R5C, PDK1, PLPP2, TK1, CCDC77,
SLC30A6, BPHL, CLCC1, TM2D2, SLC4A8, CMBL, OLA1, NEK7, CPNE3, IL17RC, ZNF287, ITGA6, SMIM7, TLE5, SH3BGRL, STK26, GDF15, RABEPK, KPNA3, MOGAT2, LRRFIP1, TUBB4B, NRBP1, PTGR1, SPRYD3,
GFAP, GIPC2, IFI30, MCUR1, ANXA8, NHERF1, DNTTIP1, SDHD, CSTB, C19orf12, GRM2, P2RX4, RNH1, DMRT3, RNF19A, ZC3H7B, CMTM7, ECHS1, DHRS7, ZNRD2, TTC39A, EIF4A1, HSD17B12, SP3, STAG1,
CDO1, ACO1, TOP1MT, KMO, PRPS2, ARSB, ISM1, ANLN, DNAI2, ADA, GCAT, ACTL9, RC3H1, RASAL1, HACL2, RBP1, MAOA, NADK, FAM114A1, SLC35F5, NIPSNAP1, NDUFAF7, WDR37, GOLM1, TMEM205,
USP46, SAA4, CBR3, ANXA7, ZFR, ANXA4, C1QB, SELENOP, MERTK, NXF3, KRT8, ACADM, UTP6, MACO1, HADHB, GSTM5, CAPN7, ADGRV1, HADH, M6PR, PLP2, SLC30A10, MVD, TCAIM, GRAP2,
ARHGEF39, CKLF, SH3TC2, NMRAL1, PYCR3, VPS26C, TOMM70, S100A10, FUOM, SIN3B, PITPNM3, ECH1, PHETA2, PPDPF, NSMAF, GPAT4, MMD2, DENND10, HGSNAT, DDX55, SLC66A3, CDK2AP2, DNPEP, LGALS2, JKAMP,
UGT2B7, RGS7BP, FADS1, KCNQ2, NCEH1, STARD5, MYL12B, EPS15, FKBP9, ARAP2, NUP58, SAFB, BCL2L2, MARVELD1, KHK, LONP2, GM2A, GPX7, PYGB, CBY2, SIX4, SET, KIF2C, MSH3, PEA15,
FASTKD2, SLCO2A1, MIS18BP1, ZNF638, PPP3R1, PLRG1, ATL3, PPIB, CTNNAL1, CHID1, RRM2B, SERPINB6, CDADC1, PDLIM1, RTCB, BCL7C, NFU1, VKORC1, MYNN, BUB1, TRPM2, BLOC1S2, RIPK1, NDUFC1, TRAPPC13,
OSTF1, LEFTY1, FZD9, CLCN4, MVB12A, TMEM135, AGPAT2, FAM20C, TPMT, IPO5, SLC39A5, DNAJC3, NSUN3, PHYH, SEC61A1, CDCA4, TMEM50A, NME4, RPS6KA4, KATNBL1, TYMS, CALY, NASP, TXNRD3, SLC16A6,
NUDT7, RILPL2, PAPSS2, RAP1A, DNPH1, TOR2A, SYNGR2, UBIAD1, ACTR1A, BRK1, NHP2, ETFB, DDX42, TSLIG1, PAOX, GZMA, GINS2, ANAPC1, PEX12, ABHD14B, ZC2HC1B, GSTP1, KRT20, OCIAD2, EMP3,
GPR155, VDAC1, APRT, MTHFS, TMEM223, ALDH16A1, CEP55, GALE, SEC23A, ANAPC4, QPRT, TXN2, PSMD8, DCUN1D1, YDJC, TXN, EREG, PHKA1, ZGPAT, UBP1, ASIP, NME1, ACSL1, KCTD14, CENPW,
GALM, NSMCE1, TOM1L1, LAX1, ABRACL, MRPS7, TXNDC17, GNG10, TSPO, CHCHD10, UQCRC2, CADM3, IL1A, GPAT2, SLC26A5, NUP107, IVD, NXPE2, OSTM1, WDR48, ACOT7, SLC11A2, TOMM22, TSC22D1, CFP,
BCL2L15, PTHLH, ITGB5, SRP9, BMP15, TAF6, NXF2, TPCN1, EVC2, MIER1, HINT1, CIB1, SGCG, FAH, SPAG5, AMACR, LEPR, DCLK2, KRT81, NAAA, HSPA13, PDIA3, CTSO, KNSTRN, CCDC12,
DNAJC11, MTAP, CTSD, APAF1, CMC1, SACS, USP38, UBFD1, ACADL, USP9X, EVI2A, ABI1, NIPBL, MYD88, CGRRF1, UFD1, IRAK1, POLE2, PNPLA2, AIFM1, GALK2, SMARCE1, DECR2, CRTAP, SPIC,
RPL35, LYSMD3, SCAND1, PPP1R21, ARHGEF6, TBL2, CR1L, PCTP, C2, CEP89, CERS5, STARD10, CASP12, SCO2, ZNF25, IMPA1, RPP40, MAP3K12, PAN3, TCAF1, INHBA, DAAM2, YPEL1, SPATS2, CIC,
TEX15, ARL2, SLC17A2, CADPS2, CASQ1, SLC2A3, CAMK2D, TRDMT1, CHMP2B, PDCD2L, TIMM50, RFTN1, SOX18, JARID2, ADAM11, PPP2R1A, NKAIN1, CCND3, AMN1, MMRN2, SENP7, BTBD9, XXYLT1, CACNA1B, NDUFV3,
SCAPER, BFSP1, BICD1, ZBTB43, OR51B4, GATAD2B, TAGLN3, PGBD1, MKX, STEAP2, KCTD15, RAB2B, PRLR, RNF17, FREM1, ADAM1B, NR2C1, FNDC4, GAS1, TCOF1, PRRG1, CEP57L1, SAXO4, FHIP2A, ALKBH5,
NRXN2, GTPBP4, BTN1A1, PLCH2, ZFHX3, IL36R
